Organism: Homo sapiens
Source: Harmonizome dataset Carcinogenome Chemical Perturbation Carcinogenicity Signatures
Set type: small molecule perturbation
Association: gene-small molecule perturbation associations by differential expression of gene following small molecule perturbation
Measurement: gene expression by L1000 assay

Increased expression (9):
- PLCB3 (phospholipase C beta 3)
- RAB11FIP2 (RAB11 family interacting protein 2)
- MAMLD1 (mastermind like domain containing 1)
- SGCB (sarcoglycan beta)
- MCUR1 (mitochondrial calcium uniporter regulator 1)
- ST6GALNAC2 (ST6 N-acetylgalactosaminide alpha-2,6-sialyltransferase 2)
- CIAO3 (cytosolic iron-sulfur assembly component 3)
- DHRS2 (dehydrogenase/reductase 2)
- GFOD1 (Gfo/Idh/MocA-like oxidoreductase domain containing 1)

Decreased expression (9):
- AKR7A2 (aldo-keto reductase family 7 member A2)
- CCDC86 (coiled-coil domain containing 86)
- KIF20A (kinesin family member 20A)
- YME1L1 (YME1 like 1 ATPase)
- COTL1 (coactosin like F-actin binding protein 1)
- HACD3 (3-hydroxyacyl-CoA dehydratase 3)
- AKR7A3 (aldo-keto reductase family 7 member A3)
- IL4R (interleukin 4 receptor)
- SLC7A5 (solute carrier family 7 member 5)

Set: CRCGN016_MCF10A.TP53.M_24H:I17
ditiocarb-sodium-trihydrate 33.1 um perturbation at 24 h in MCF10A.TP53.M (Carcinogenome)
